# Genes Up-Regulated In Expression In HSALR 20B Myotonic Dystrophy Mice Treated With ASO 190401 Vs WT Mice GSE38962

Organism: Mus musculus
Source: Enrichr library HDSigDB Mouse 2021
Set type: gene signatures collected for Huntington's disease research
Resource: https://www.hdinhd.org/

Genes (74):
Alg2, Ankrd1, Ap2a1, Ap4b1, Armh4, Arpp21, Atf3, Atrip, C2cd5, Cacna2d3, Cdkn1a, Chic2, Chrng, Clec4e, Cntnap2, Col24a1, Cpne2, Crybb1, Dusp7, Dyrk1b, Elk4, Epn1, Evi2a, Foxo1, Gadd45a,
Gca, Glul, Gm5414, Hpn, Hr, Hspa2, Htatip2, Idi2l, Insyn2b, Kcnc4, Kcnk5, Lgals3, Lrp11, Lsg1, Mdga1, Mid1ip1, Mt3, Mybpc1, Myl4, Nek3, Neu2, Osbpl10, Pcdhb19, Pdlim2, Per1,
Plekhf2, Prkcz, Prpf40a, Ptpre, Riiad1, Rsph1, Selenoi, Sema3b, Slc23a3, Slc25a33, Slc7a8, Slk, Sln, Snx13, Tiam2, Timp1, Tnfrsf21, Trim2, Trit1, Tsr2, Uchl1, Vldlr, Vmp1, Zfp36l2

Study: GSE38962
